# Pacritinib

Organism: Homo sapiens
Source: Enrichr library LINCS L1000 Chem Pert Consensus Sigs
Set type: genes differentially expressed after treatment with a drug or compound
Resource: https://maayanlab.cloud/sigcom-lincs/#/Download

Up-regulated or higher (244):
ASS1, PLXNB2, PTP4A2, ANOS1, LDLR, CX3CL1, C3, PTPRN2, SLC4A4, PXMP2, BHLHE41, CP, GNAS, APLP2, ME3, SQLE, CAPZB, HNMT, ZKSCAN1, DALRD3, AZIN1, AHCYL1, LYN, TSPAN3, B4GALT5,
DRAM1, TAOK3, FAM120A, TNFRSF10B, FGFR3, PNMA1, BACE2, CANX, SUN1, TP53I3, IRAK1, DHCR24, OXTR, NTRK2, SLC1A3, FLT3, RNPEP, SNX10, ZMAT3, CTNND2, PFKP, SDC4, IRS2, TNFAIP2, IL1RAP,
MSMO1, MUC16, TARBP1, ANKRD28, ITPK1, SPATS2L, MXRA7, DMTF1, MMP7, ITGA3, ANKRD10, ABHD11, CNR1, KCTD12, TUFM, CD44, SOX9, RELB, ENOPH1, CHI3L1, NPAS2, SCG5, AKR7A3, CRABP2, TBC1D9B,
COLEC12, ETFB, MSLN, FDPS, NT5E, GPM6A, SERPINB6, SCD, CSPG5, PHLDA2, BASP1, SATB2, LAMTOR2, CYP1B1, CPSF1, ICMT, MGLL, SEL1L3, MYC, CLDN7, RNF128, YBX3, PFKL, TMCC1, TIPARP,
PODXL, LMO2, FBP1, FJX1, SCRIB, FABP7, TCTA, ALB, TF, NPDC1, CEP68, ATP6V0E2, RNASET2, RIPK2, KLK10, CAPNS1, MARK4, TOMM20, MYOF, ZNF83, PAEP, GBP2, NACC2, AHCY, ABAT,
SCNN1A, VCL, SPRED2, ZFP36L2, RGS17, TMC5, TNNT1, COBL, IDH1, AGBL5, TMEM259, TRIB2, PRKCA, LAP3, TAPBP, CLDN3, PITPNC1, SH3BP4, BAALC, BHLHE40, WDR19, ADO, SORL1, PIEZO1, SPATA20,
IL17RB, IFRD2, ASRGL1, LGALS1, LITAF, LTA4H, POLRMT, TAGLN2, PABPC4, TRIM14, SESN1, FCGBP, PLAT, GRB7, SIRT3, ALDH7A1, PBX3, DPYSL3, EEF2, MGAT4B, PEG10, CAPG, HMGA1, CRYBG1, MLEC,
LGALS4, VDAC1, IMPDH2, IER5, OXA1L, GLUD2, SLC25A1, DLST, AREG, PEA15, TRAPPC3, TRAPPC6A, SLC25A6, CTNNB1, CRK, SERPINA1, COG7, OBSL1, SUCLG2, TFF1, PABPC3, LPCAT1, ATP6V1C1, MBOAT7, ALDH5A1,
BSG, CXADR, DUSP4, XPO7, CCDC92, TGFA, PTTG1IP, PROM1, LPL, RGS10, HTRA1, CACNG4, SPINT1, TMEM158, OSMR, ZBED2, CCNG1, AKR7A2, NPIPB3, SHMT2, KCNN4, SPINK2, ETHE1, CPE, OPN3,
PDZK1IP1, GREB1, TKT, SH3YL1, PALLD, THBS3, EIF2S3, WWC1, RAB40B, GDE1, MEIS1, EIF5A, WLS, MCTP1, UBE2G2, ZYX, APEH, UBR5, FHL1

Down-regulated or lower (246):
P2RY14, CASP3, ABCA8, S100A12, COMMD8, COL6A2, HBD, PLIN2, KRT14, MSL2, KLF2, TXNDC9, MLLT11, GTPBP8, GATA6, PSMA2, CXCL12, DDX10, SLC38A2, ARG1, GCH1, RPP30, ADGRG2, SPRR2B, JARID2,
MS4A3, PSMB3, GRK5, TBPL1, CD2, PRPF18, CALML3, LSM1, CCDC59, UFD1, COPS3, PKP1, MAGEA3, COL5A2, PTGDS, OLFML3, SLC26A2, FLRT3, AGA, POLR3B, MGAM, NDUFB4, GZMB, PPP1R12A, AKTIP,
RPS4Y1, TCF4, RBP1, TSPYL5, TUBA4A, ISG20, BAG2, FLG, GSTA4, PSMA3, NUDT9, APOD, VBP1, CRISPLD2, LYZ, TNFAIP6, FRZB, S100A9, MAGEA12, RBM7, RGS2, HMGN3, PPP2R3C, PPP2R1B, LSM5,
DCN, SFRP1, COX7A1, AMIGO2, CCN3, TMEM45A, HOXB7, MRPL42, ECD, DKK1, TMPO, CREB1, CALML5, DUSP5, TCN1, NDUFS4, MAL, NR4A1, ATF5, ING3, KRT10, RGS4, ZNF586, RRP15, LY6D,
MFAP4, POLE2, CKS2, PDCD10, SNAPC1, SLC19A2, CRYAB, KRT6A, PEX3, TOB1, STXBP6, TPRKB, AKR1B10, PTS, BTG1, UAP1, COMP, SNRK, MNAT1, EFHD1, HPGD, WTAP, UGP2, DDX52, GABPB1,
CRISP3, MAGED1, PSMD11, EIF2AK3, PHACTR2, S100A7, LPAR1, KRT16, NNMT, TPD52L1, LPAR6, CACNA2D2, AKAP7, HOXC6, JMJD6, NAV3, ELF5, TP63, HSPA2, IFI27, F13A1, HAL, LANCL2, MAGEA6, SPRR1B,
PSMD10, DLK1, MOB4, TIPIN, PSMC6, NDN, PLPP1, ATG4A, LUM, CLC, EED, JAG1, TEFM, PFDN4, MGP, GSTO1, TENT5C, LTF, NKX3-1, TGFBR3, MT1M, SELENOP, ATP1B1, COX7B, TTK,
TIMM8B, GULP1, CAVIN3, ME1, S100P, HSPB8, DNAJB9, RIN2, HOXC10, PTGER3, AKR1C1, TBX3, TNC, STAT4, SRGN, CREM, S100A8, CDC20, CITED2, HAS2, SFN, G0S2, PRG2, CCL19, AOPEP,
TMEM87A, BCHE, NDEL1, ALDH1A1, CHORDC1, ODC1, ID4, SNAP25, MMADHC, THBD, RHOB, RPP40, ID2, MRPL48, KRT1, DPM1, MEIS2, MAPK6, AQP3, GLRX2, ARMCX1, VRK1, AKR1C2, DLGAP5, AUTS2,
CFD, MAPK1IP1L, NFAT5, FGF13, CPA3, ASF1A, CENPE, NTS, POLR2A, KRT5, KLHL9, NAT1, SLPI, CDKN2AIP, SELENOT, TSPAN13, EEF1E1, LTBP1, GGH, CSTA, SVIL
